Organism: Homo sapiens
Source: Harmonizome dataset CMAP Signatures of Differentially Expressed Genes for Small Molecules
Set type: small molecule perturbation
Association: gene-small molecule associations by differential expression of gene following small molecule perturbation
Measurement: gene expression by microarray

Increased expression (98):
NALF1, POU3F2, TUBA4B, RIN3, RUNX1, ZNF532, DNMT3A, ARHGEF1, BDKRB2, SPRR1B, APOL6, TNKS, RIMS3, VAMP2, HNMT, IGFBP3, ONECUT2, TAF9B, GRK5, ARNT, SCAPER, DNASE1, POPDC3, BCL2L11, CLCN1,
IFNA10, XYLB, TFPI2, TNFAIP2, DCAF4, DSC3, PLEKHA2, NUDT7, CYP26A1, FOXP3, ELF5, RNF43, HNF1B, NDUFB8, ZNF710, SERPINA5, MYL4, MAOB, CD47, ADGRG1, FGF2, TTLL5, FCGR1BP, LGALS9, EFCAB6,
CYP2A7, KLHL24, ATP9A, CBL, PPARD, SH3GL3, RNF125, DIO2, WDR33, CYP1A1, BLTP1, SERPINB3, MYH2, NPPA, FAM30A, MMP25, SLC66A1, HOXA6, MEF2D, CALD1, ZNF771, DTX3, DLK2, TGFB2, PPP1R12B,
ARTN, IL1B, GLIPR1, RERE, TBKBP1, EPHB2, HDAC5, CEMIP, ZNF862, PCDH11Y, TAS2R10, RUSC2, TCP11L1, CRYBG2, HSPG2, GPR176, ZNF76, LYL1, SLC9A7, SLC7A11, TRDMT1, CTSZ, LTB

Decreased expression (99):
A1CF, AAAS, ADAP2, ADRA2C, ANP32A-IT1, ARAF, ARID3B, B3GNT3, BTF3P11, C1orf105, CAMK1D, CAPG, CARD8, CCNO, CENPO, CHM, CHMP7, CHST8, CLEC16A, CORT, CRIP1, CYP2R1, DAPP1, DENND5A, DGAT1,
DGCR11, DUSP2, DYSF, ECHDC2, FAN1, FBXO31, FHOD1, FOXI1, GAMT, GMIP, GNG7, GSTA4, HDAC7, IFI27, IFI6, IFIT1, IGFBP6, IL12RB1, IL4R, KLC2, LHX6, LRCH1, MAP3K6, MFAP2, MNX1,
MUL1, NEK11, NFE2L3, NPFFR1, NPY5R, PADI1, PCYT2, PIM2, PLCB3, PLCG2, PLCXD1, PLD3, PLEKHO2, POLL, PP14571, PRODH, RAB3A, RABL6, RIN2, RRAGB, SGTA, SLC12A6, SLC31A2, SLC44A1, SLC9A5,
ST3GAL5, STAG3, STARD5, STX1A, TAOK1, TBX19, TENT5C, TMEM121, TMEM209, TNK1, TRAPPC2, TRPV1, TRPV6, TUBG2, VASH1, VWA1, WDR4, ZNF219, ZNF282, ZNF408, ZNF492, ZNF516, ZNF701, ZNF747

Gene list: sertaconazole-6811
